BRD-K35430135_SR 59230A hydrochloride_PC3_24.0_h_10.0_um
Homo sapiens, Harmonizome dataset LINCS L1000 CMAP Signatures of Differentially Expressed Genes for Small Molecules

Set type: small molecule perturbation
Association: gene-small molecule associations by differential expression of gene following small molecule perturbation
Measurement: gene expression by L1000 assay

Increased expression (7):
ADRB2, GADD45B, HOOK2, IFI16, MFAP5, MYO1D, NEAT1

Decreased expression (12):
- ABCC3 (ATP binding cassette subfamily C member 3)
- AKR1C2 (aldo-keto reductase family 1 member C2)
- AKR1C3 (aldo-keto reductase family 1 member C3)
- AUTS2 (activator of transcription and developmental regulator AUTS2)
- BAG3 (BAG cochaperone 3)
- BID (BH3 interacting domain death agonist)
- BNIP3 (BCL2 interacting protein 3)
- CBR3 (carbonyl reductase 3)
- COL1A2 (collagen type I alpha 2 chain)
- DNMT1 (DNA methyltransferase 1)
- MMP1 (matrix metallopeptidase 1)
- SOX4 (SRY-box transcription factor 4)
